Gene set: CRCGN008_HEPG2_24H:L20
Species: Homo sapiens
Database: Harmonizome dataset Carcinogenome Chemical Perturbation Carcinogenicity Signatures
Description: succinic anhydride 20.1 um perturbation at 24 h in HEPG2 (Carcinogenome)
Set type: small molecule perturbation
Association: gene-small molecule perturbation associations by differential expression of gene following small molecule perturbation
Measurement: gene expression by L1000 assay

Increased expression (46):
- INPP4B (inositol polyphosphate-4-phosphatase type II B)
- HERC6 (HECT and RLD domain containing E3 ubiquitin protein ligase family member 6)
- STK10 (serine/threonine kinase 10)
- MLLT11 (MLLT11 transcription factor 7 cofactor)
- MYLK (myosin light chain kinase)
- P4HTM (prolyl 4-hydroxylase, transmembrane)
- EPN2 (epsin 2)
- SNAP25 (synaptosome associated protein 25)
- NOTCH1 (notch receptor 1)
- PACSIN3 (protein kinase C and casein kinase substrate in neurons 3)
- CYCS (cytochrome c, somatic)
- GTPBP8 (GTP binding protein 8)
- TIAM1 (TIAM Rac1 associated GEF 1)
- PFKL (phosphofructokinase, liver type)
- CEMIP2 (cell migration inducing hyaluronidase 2)
- UBE2A (ubiquitin conjugating enzyme E2 A)
- MINDY1 (MINDY lysine 48 deubiquitinase 1)
- HEBP1 (heme binding protein 1)
- LPAR2 (lysophosphatidic acid receptor 2)
- IKBKE (inhibitor of nuclear factor kappa B kinase subunit epsilon)
- SH3D19 (SH3 domain containing 19)
- HLA-DRA (major histocompatibility complex, class II, DR alpha)
- PIH1D1 (PIH1 domain containing 1)
- EHD3 (EH domain containing 3)
- PTPRK (protein tyrosine phosphatase receptor type K)
- FOS (Fos proto-oncogene, AP-1 transcription factor subunit)
- SNCA (synuclein alpha)
- CGRRF1 (cell growth regulator with ring finger domain 1)
- OSTF1 (osteoclast stimulating factor 1)
- LYN (LYN proto-oncogene, Src family tyrosine kinase)
- CEBPD (CCAAT enhancer binding protein delta)
- SLC2A3 (solute carrier family 2 member 3)
- SLC2A14 (solute carrier family 2 member 14)
- MAD2L1 (mitotic arrest deficient 2 like 1)
- SEC61G (SEC61 translocon subunit gamma)
- SOX13 (SRY-box transcription factor 13)
- IGFBP4 (insulin like growth factor binding protein 4)
- POLE2 (DNA polymerase epsilon 2, accessory subunit)
- WDTC1 (WD and tetratricopeptide repeats 1)
- TAF5L (TATA-box binding protein associated factor 5 like)
- APBB2 (amyloid beta precursor protein binding family B member 2)
- AATF (apoptosis antagonizing transcription factor)
- SMARCD2 (SWI/SNF related BAF chromatin remodeling complex subunit D2)
- SLC6A1 (solute carrier family 6 member 1)
- ABCG2 (ATP binding cassette subfamily G member 2 (JR blood group))
- CALB1 (calbindin 1)

Decreased expression (41):
- OXA1L (OXA1L mitochondrial inner membrane insertase)
- TLCD3A (TLC domain containing 3A)
- CD320 (CD320 molecule)
- DNAJA3 (DnaJ heat shock protein family (Hsp40) member A3)
- LDHD (lactate dehydrogenase D)
- SLC35F2 (solute carrier family 35 member F2)
- GNAS (GNAS complex locus)
- TXNRD1 (thioredoxin reductase 1)
- HERPUD1 (homocysteine inducible ER protein with ubiquitin like domain 1)
- ATP6V1D (ATPase H+ transporting V1 subunit D)
- CCNB2 (cyclin B2)
- RGS2 (regulator of G protein signaling 2)
- RNF167 (ring finger protein 167)
- NRIP1 (nuclear receptor interacting protein 1)
- CASP3 (caspase 3)
- ITGB1BP1 (integrin subunit beta 1 binding protein 1)
- PECR (peroxisomal trans-2-enoyl-CoA reductase)
- TBX2 (T-box transcription factor 2)
- BBS1 (Bardet-Biedl syndrome 1)
- AURKB (aurora kinase B)
- MMP13 (matrix metallopeptidase 13)
- LRPAP1 (LDL receptor related protein associated protein 1)
- CAB39 (calcium binding protein 39)
- NPY (neuropeptide Y)
- RBM41 (RNA binding motif protein 41)
- VKORC1 (vitamin K epoxide reductase complex subunit 1)
- EIF3CL (eukaryotic translation initiation factor 3 subunit C like)
- MGRN1 (mahogunin ring finger 1)
- TEX261 (testis expressed 261)
- ITPKA (inositol-trisphosphate 3-kinase A)
- MPV17 (mitochondrial inner membrane protein MPV17)
- SPG11 (SPG11 vesicle trafficking associated, spatacsin)
- SCMH1 (Scm polycomb group protein homolog 1)
- LOXL1 (lysyl oxidase like 1)
- MLST8 (MTOR associated protein MLST8)
- PUM1 (pumilio RNA binding family member 1)
- PLA2G7 (phospholipase A2 group VII)
- FUCA1 (alpha-L-fucosidase 1)
- TCTN1 (tectonic family member 1)
- ALG9 (ALG9 alpha-1,2-mannosyltransferase)
- TOMM70 (translocase of outer mitochondrial membrane 70)
